BRD-K55187425_ON-01910_MCF7_24_h_1.11_um
Homo sapiens, Harmonizome dataset LINCS L1000 CMAP Signatures of Differentially Expressed Genes for Small Molecules

Set type: small molecule perturbation
Association: gene-small molecule associations by differential expression of gene following small molecule perturbation
Measurement: gene expression by L1000 assay

Increased expression (144):
1060P11.3, ACSL1, ACTN1, ADGRA3, AKAP8L, ANKRD27, AOC3, APOLD1, ARAP2, ARL4A, ATP5PD, AURKA, AUTS2, AXL, AZGP1, BAG2, BHLHE40, BMP5, CAPN2, CAV2, CAVIN1, CCL18, CCN1, CCN2, CD163,
CDC20, CDH1, CDKN1A, CERS6, CFD, CHERP, CHI3L1, CLIC3, CLTB, COCH, COL18A1, COLEC12, CRIM1, CSRP1, CST7, CTSL, DAXX, EIF5A, EMP3, FABP4, FHL1, FILIP1L, FOSL1, FSCN1, G0S2,
GAS2L1, GBP1, GBP2, GLIPR1, GPR171, GZMB, HCAR3, HSD11B1, ID1, IFI30, IFRD1, IFRD2, IGHM, INHBB, IRAK1, JMJD6, JPT1, KIF20A, KLF9, KYNU, LAMP1, LGALS4, LPL, LRRFIP1, MAGEA12,
MAGEA3, MAGEA6, MAOB, METRN, MMP9, MS4A4A, MT1E, MT1F, MT1G, MT1H, MT1HL1, MT1X, MYO1B, NADK, NMU, NPTX2, NT5E, OGFOD3, PALLD, PALMD, PAWR, PDLIM5, PECR, PERP, PHLDA1,
PHLDA2, PI3, PLA2G2A, PODXL, PRR7, RAD50, RBP4, RND3, ROBO1, S100A7, SDC2, SDC3, SEC14L1, SERPING1, SFN, SH2D2A, SLA, SLC20A1, SLC39A8, SMAD3, SMARCA4, SNAI2, SOWAHC, SOX9, SPARCL1,
TARP, TAX1BP3, TBC1D4, TCF3, TCL1A, TMEM158, TMEM45A, TNFRSF12A, TNNT1, TPM1, TRAC, TRD, TRPS1, USP22, VDAC1, WDR7, WSB2, ZIC1, ZNF91

Decreased expression (109):
AFF1, AHR, AKR1C3, ARMCX2, ARMCX3, ARMCX6, ATP2A3, BASP1, BEX3, CADM1, CAMKK2, CAPN3, CCNE2, CD58, CDCA4, CDK1, CDK2, CGRRF1, CHEK2, CHMP5, CLDND1, CLTA, CRYL1, DDX17, DEPTOR,
DNAJB1, DNAJB9, DTL, EAPP, ESR1, FANCG, FIS1, FXYD3, G3BP1, GALNT6, GAS7, GINS1, GLS, GNE, GPRC5A, GRHPR, GTPBP8, HADH, HES1, HILPDA, HNRNPA1, HOXD1, HPN, IFI44L, IFIT1,
IGF1R, IGL, IL6, KCNJ2, LGALS3BP, LXN, MAGED1, MAPT, MBP, MDK, MELK, MFAP4, MINDY1, MSLN, MTHFD2, MTMR11, MUC16, MUC5B, NET1, NR1H2, NREP, NRIP1, PACSIN3, PCBP2, PCLAF,
PCNA, PMAIP1, PMM1, PRKCD, PRR15L, PXMP2, RAD51AP1, RNASE4, RNF38, RRM2, SKP1, SMAD1, SOX4, SPARC, SRSF7, TACSTD2, TFF1, TFF3, TFPI2, TMED10, TMEM243, TMEM87A, TMPO, TNFSF10, TOP2A,
TSPAN6, UBE2A, UBE2C, UCP2, VCAM1, VLDLR, WFDC2, WNT5A, XBP1
